Set: Ketoconazole-114 mg/kg in Corn Oil-Rat-Liver-3d
Species: Rattus norvegicus
Database: Enrichr library DrugMatrix
Set type: genes differentially expressed in rat or human cells and tissues after a compound
Resource: https://ntp.niehs.nih.gov/drugmatrix/

Up-regulated or higher (308):
A2m, Abcb11, Abhd14b, Acaa1b, Acaca, Acadvl, Acox2, Acsl4, Adhfe1, Adipor2, Adtrp, Auh, Ahcy, Ak3, Akr1a1, Akr1c14, Alb, Alcam, Anp32e, Apcs, Apoa1, Apoc1, Arf4, Arf5, Arg1,
Arl1, Tat, Atp5f1c, Atp5f1d, Atp5mc1, Atp5mc3, Atp5pb, Atp5po, Atp6v1c1, Atp6v1h, Babam2, Banf1, Bkgd, Bnip3l, Bola1, Bri3, Bsg, C18h18orf32, C1h11orf58, C4bpa, C4bpb, C5h1orf50, Ca5a, Canx, Ccdc47,
Cd302, Cd63, Cdc42, Cdc50a, Cdh17, Cdo1, Cert1, Churc1, Cidea, Cideb, Cisd1, Cmpk1, Copb2, Copz2, Cox7a2l, Cpt1a, Cpt2, Creg1, Csde1, Cstb, Ctsh, Ctss, Cyb5a, Cyb5b, Cycs,
Cyp3a18, Cyp3a23-3a1, Cyp3a9, Cyp51, Dcn, Ddx6, Decr1, Degs1, Desi2, Dgat2, Dhdds, Dhrs1, Dnajb9, Dnajc3, Uox, Dpyd, Ece1, Eef2, Eif2s1, Entpd4, Erp29, Etf1, Ethe1, Exosc5, F5,
Farsb, Fbp1, Fetub, Fkbp11, Fkbp5, Fmo3, Foxa1, Ftcd, Fth1, Fuom, G0s2, Gamt, Gda, Gdi2, Gemin6, Glyatl2, Gnmt, Grpel1, Gys2, Haao, Hacl1, Hmgn1, Hprt1, Hrg, Hsd17b6,
HSD3B, Hspa8, Hspb8, Hspe1, Icam1, Insig2, Isyna1, Itih3, Jade1, Kgd4, Klf9, Kynu, Lamp1, Lamp2, Lamtor2, Lcat, Lcn2, Lman1, LOC679725, Manf, Marchf6, Mat1a, Mbl1, Mcee, Mdh1,
Mfsd2a, Mgat2, Micos10, Mpnd, Mrfap1, Mrnip, Mrpl17, Mrpl43, Mrpl53, Mrps12, Mrps24, Msrb1, Mtarc2, Mtch2, Mtus1, Myadm, Myd88, Myo1b, Ndufa5, Ndufb5, Ndufb7, Ndufb8, Ndufs7, Ndufv2, Nedd8,
Nipsnap1, Nit1, Nqo1, Nr1i2, Nrbp2, Nucks1, Nupr1, Oas1k, Omd, Orm1, Osbpl9, P4hb, Pacc1, Park7, Pawr, Pbld1, Pdia4, Pex11a, Pfkfb1, Pgam1, Phb2, Plau, Plpp3, Pmm2, Pnpla2, Pold4,
Polr2i, Ppa1, Ppcs, Ppif, Ppp1r3c, Ppp2r1b, Ppp2r5e, Prkar2a, Proc, Prodh1, Prxl2b, Psma1, Psma4, Psma6, Psmb3, Psmb7, Psmc1, Psmc5, Psmd11, Psmd13, Psmd4, Psmd6, Psme4, Psmg1, Pxmp2,
Qprt, Rab11a, Rab29, Rbis, Rbm25l1, Rcl1, Rdh16, Retreg1, Rheb, Rnasek, Rnf10, Rnf7, Rpl18, Rpl6, Rraga, RT1-DMa, Sar1b, Scp2, Sds, Sec22b, Selenow, Sephs2, Serp1, Serpina11, Serpina3n,
Serpind1, Slc17a5, Slc25a20, Slc25a3, Slc27a2, Slc2a2, Slc37a4, Slc38a4, Slc40a1, Smim14, Sod2, Src, Ssna1, Stap2, Stat3, Sult1a1, Sult1b1, Sult2a1, Sumo3, Swi5, Taldo1, Tbca, Tfrc, Timm13, Timm17a,
Timm23, Timm8a1, Tm4sf4, Tmed2, Tmed9, Tmem126a, Tmem14c, Tmem205, Tmem256, Tmem38b, Tns1, Tor1a, Trappc1, Trappc6a, Trir, Tspan31, Txnip, Ube2b, Ube2g2, Ubl4a, UGT1A6, Urah, Use1, Usp5, Vmp1,
Vps25, Wbp1l, Wbp2, Xirp1, Yrdc, Zfp189, Zfp354a

Down-regulated or lower (292):
Cyp2e1, Dhtkd1, Papss2, Stac3, Carhsp1, Popdc2, Gsta2, Ccdc80, SULT1C1, Snrnp25, Pnp, Rps19, Asgr2, Pts, Cpb2, Hadh, Me1, Clpx, Gstt3, LOC100125365, Mpc1, Notch2, Acadm, Cdh1, Rps8,
Nit2, Hsd17b2, Pmvk, Pnrc1, Kcna2, Pdcd2, C2, Gstm1, Gsta3, Dus1l, Aox1, Dpp4, RGD1565157, Aadat, Adh1c, Fcna, Cyp2c22, Ptgr1, Ang, Sparc, Ghdc, Eln, RGD1561181, Pklr, Cyp2c11, Grhpr,
Psmb10, Rps20, Chkb, St3gal6, Slc22a18, Sc5d, C3, Avpr1a, Erlin1, Cyp2a2, Rpl35a, Tmem150a, Pck1, Ctsc, Tmbim6, LOC120101643, Ugt2b15, Serpina10, Ehhadh, Comt, Ces1c, Sult1e1, Baat, Plaat3, Pon2,
Adh4, Acads, Rnaset2, Cyp2c6, Cept1, Cyp17a1, Cyp7a1, Pkdcc, Myh9, Lipc, Rbbp7, Akr7a3, Maob, Dynlt3, Slco2b1, Mdh2, Fbxw5, Abcc2, Sigmar1, Khk, Sert1, Pgrmc2, Zfand6, Zfp36l1, Alad,
Eef1b2, Acox1, Fabp7, Mif, Acsl1, Il33, Srd5a1, Il1rap, Etfb, Rack1, Ltap1, Gucy1b2, Acadl, Btg2, Prodh2, Mgat4b, Slc22a7, Atf3, Slc19a2, Cldn3, Rpl12, Sod1, Pgk1, Ca3, RT1-Da,
Rpl29, RGD1564906, Znrf1, Cops4, Tgm2, Rida, Fads1, Crot, Lrp1, Acsl3, Cxcl12, Apoe, Nlgn2, Pabir1, Dhrs3, Rps6, Id2, Rps17, Rpl39, Rps5, Aadac, Plg, Rarres2, Cd74, Ces1e,
Hacd2, Trap1, Slc39a8, Akr1d1, Pdia5, G6pc1, Ddc, Ccs, Rpl32, Tpt1, Crym, Vps51, Fabp1, Cpn1, Nfe2l2, H1f0, Echdc1, Rpl10, Csad, Nrep, Nsdhl, Ppdpf, Hao2, Otc, Ephx1,
Rnf128, Rps15, Mrpl15, Ncln, Tsku, Btf3, Ei24, Mgst1, Tram1, Gnpnat1, Nipsnap3a, Pgrmc1, Nt5e, Calm2, Tsc22d1, Ttn, Fahd2a, Selenop, Gbe1, Gckr, Rpsa, Vtn, Apoa2, Tent2, Psme2,
C1qa, Retsat, Prph, Cth, Map2k5, Rnls, Cela1, Rab38, Hmga2, Stmp1, Gclm, Gclc, Mvd, Aspg, Ccl6, Serpina3c, Rdh5, Katnbl1, Pecr, Rpl10a, Glod5, Cyp1a2, Mrps5, Hnrnpm, Rps11,
Ip6k1, Psme1, Ldhal1, C9, Asgr1, Pigr, Dram2, Nr0b2, Emc3, Fam120a, Msmo1, Dio1, Cyp4f6, Ldha, Slc10a1, Cpq, Dcxr, Rpl23, Ugp2, Shmt2, Alas2, Rbp1, Nme2, Urod, Jun,
Fads2, Serpina3m, Csrp1, Abca8a, Kank1, Adora3, Plekhb1, Rnase4, Rps10, Npc2, Anpep, Lage3, Rbm8a, Pgap6, Stmn1, Pdia3, Fgb, Amacr, Kmo, Klkb1, Tst, Cfi, Dnase1l3, Depp1, Sccpdh,
Slpi, Aldh3a2, LOC100910973, Ibsp, Acss2, Cd1d1, Arap1, Osgin1, LOC685548, Ugdh, Apoa5, Perp, Smad5, Acly, Rps3a, Lypla1
